Transcriptomics 3T3L1 Preadipocytes Nutlin-3A GSE100811 1
Mus musculus, Enrichr library RNAseq Automatic GEO Signatures Mouse

Study: GSE100811
Set type: genes differentially expressed between conditions of a GEO RNA-seq study

Up-regulated or higher (250):
2610005L07Rik, Aaas, Abhd4, Acad11, Adss1, Aen, Aggf1, Agpat5, Ak1, Aldh4a1, Ampd2, Angptl2, Ankrd54, Anxa8, Apaf1, Arpc3, Asprv1, Ass1, Bahcc1, Bax, BC005624, Bcl6, Blvrb, Bola2, Bpifb6,
Btaf1, Btg2, Ccdc117, Ccdc86, Ccl25, Ccng1, Ccnt1, Cd109, Cd79b, Cdc34, Cdkn1a, Celf5, Ces2e, Cfap69, Ckap2, Col2a1, Cpeb2, Cpeb4, Cpt1c, Ctrb1, Cxcl1, Dcaf4, Dcxr, Ddias, Ddn,
Ddx10, Ddx39a, Dglucy, Dhx38, Dnah2, Dnajb1, Dnajb11, Dnajb9, Dnajc25, Dnajc3, Dnajc9, Eda2r, Eed, Efnb2, Ehd4, Ei24, Eif1ad, Ell, Elmod3, Ephx1, Ercc5, Ermard, Esd, Evpl, Exoc4,
Exosc9, Fam13b, Fam219a, Fas, Fat1, Fbxo34, Fbxo43, Fbxw7, Fbxw9, Fcgbpl1, Fosl1, Foxo3, Fuca1, Gabpb1, Gal3st1, Gas6, Gclc, Glg1, Glud1, Gm17131, Gm42927, Gm5989, Gnb1l, Gpn3, Gpr137b,
Grb7, Gss, Gsto1, Gtf3c1, Gtse1, H2ac19, H2aj, H2bc4, H4c9, Hba-a1, Hoatz, Hsph1, Id2, Iffo2, Inka2, Itga7, Kif18b, Kifc5b, Krt15, Lactb, Lamc1, Lancl1, Lars2, Lmbr1l, Lrrc28,
Lzic, Mafk, Mak16, Man1a, Map1lc3b, Map3k20, Map3k7, Marcksl1, Mdm2, Mecr, Med10, Med26, Mlec, Mob1b, Mrs2, Msh6, Mtrnr2l7, Mtus1, Mybl1, Mycbp, Myh9, Myo15a, Nav2, Ndufb6, Nectin1,
Nfyb, Nomo1, Nr1d1, Nubp2, Nup107, Nxn, Oser1, Pdgfa, Pdrg1, Pigf, Phlda3, Pias3, Pidd1, Pierce1, Pigm, Pkp4, Plcxd2, Plk2, Pmm1, Polr2l, Pop1, Ppm1d, Ppp1r10, Ppp1r12a, Ppp2r5d,
Prl2c2, Prl2c3, Psmb3, Psrc1, Ptp4a1, Ptprh, Rab40c, Rabgef1, Rap2b, Rasgef1a, Rb1, Rbm28, Rbm42, Resf1, Rfx7, Rnasek, Rnf169, Rnf181, Rnf187, Robo3, Rps27l, Rrp36, Sac3d1, Sbk1, Scml4,
Scn4a, Sdhaf1, Sec11c, Secisbp2l, Selenos, Serpine2, Sesn2, Siva1, Slc19a2, Slc30a1, Slc38a6, Slc39a10, Smad7, Socs3, Socs7, Ss18l2, Sulf2, Supt4a, Susd6, Svop, Syce1, Tap1, Tfip11, Tgoln1, Tmbim4,
Tmem236, Tmem43, Tmem72, Tmtc3, Tnfrsf10b, Tob1, Top1, Trim11, Trim7, Trp53inp1, Txnrd1, Ubl3, Uggt1, Ulk1, Utp20, Wdr70, Wdr91, Wrap73, Ykt6, Zer1, Zfand2a, Zfp365, Zfp488, Zfp750, Zmat3

Down-regulated or lower (250):
Abhd14b, Acat1, Adamts14, Adgra2, Afg3l1, Ak3, Aldh3b1, Angpt4, Anp32a, Anxa1, Arap1, Arhgdib, Arhgef40, Arl2, Armcx1, Armcx2, Atf5, B4galt2, Bbip1, BC029722, Bcat1, Bckdk, Bcl7c, C1qtnf6, C1rb,
C1s1, C3, Cacnb3, Capn1, Cavin3, Cbx3, Cbx6, Ccdc102a, Ccdc80, Ccdc85b, Cd248, Cd276, Cd9, Cdc25b, Cdc42ep5, Cdca7l, Cdk16, Cdsn, Cela1, Chst12, Clip3, Clmp, Coa3, Col1a1, Col1a2,
Col3a1, Col6a3, Colec12, Crip1, Csrp2, Ctsk, Cul7, Cyp7b1, Dclk1, Dcn, Dcps, Ddah2, Ddx17, Dnm1, Dpysl2, Dram1, Ech1, Ednra, Ehd2, Emilin1, Eml1, Emp3, Eno2, Eno3, Enpp2,
Erp29, Eva1b, Fam114a1, Fkbp11, Fkbp14, Fkbp2, Flot1, Flot2, Foxm1, Fstl1, Fundc2, Fzd2, Galk1, Gatd1, Gcat, Gdi1, Glipr2, Gm10182, Gpx7, Gsdmd, Gxylt2, Gypc, H2-M3, Haghl, Hcfc1,
Hcfc1r1, Hmgn2, Hnrnpa3, Hspa12b, Htra3, Dap, Idh2, Ifi202b, Igfbp3, Igfbp4, Il11ra1, Il11ra3, Il17rc, Il1rn, Ilf3, Islr, Itpr3, Kcnd1, Elk3, Lix1l, Lpl, Lrrc17, Lrrc42, Lsp1, Lurap1l,
Ly6a, Ly6c1, Ly6e, Maged2, Mapk3, Marveld1, Matn2, Maz, Medag, Mical1, Mmp14, Mmp23, Mpnd, Mrpl23-ps1, Mrps18b, Mtss2, Mxra8, Myadm, Myo1h, Naa10, Nagk, Nectin2, Nfatc4, Nfe2l1, Nfib,
Nfic, Nnmt, Nrep, Nudt16l1, Nupr1, Ogn, Olfml2b, Olfml3, P2rx4, Pafah1b3, Palm, Paqr4, Pcdh18, Pck2, Pclaf, Pcolce, Pdgfc, Pdgfra, Pdlim2, Pimreg, Plat, Plekha2, Plin3, Plin4, Plp2,
Plpp2, Pmf1, Porcn, Postn, Ppp1r3c, Psmb10, Ptgis, Ptms, Pxdn, Rab34, Ralgds, Rarres2, Rcn3, Rex1bd, Rftn2, S100a16, S100a4, S1pr3, Sec24d, Selenop, Serpinh1, Sfxn3, Sirpa, Slc1a5, Slc25a24,
Slc25a4, Slc29a1, Slc50a1, Smarca1, Smim30, Snx10, Socs2, Sod3, Sparc, Spc24, Speg, Spon2, Sptssa, St6galnac6, Sumo3, Tada3, Tgfb1i1, Tgfbi, Tk1, Tle2, Tmed1, Tmem119, Tmem176a, Tmem176b, Tmem198b,
Tpi1, Tpm2, Trabd2b, Trib3, Trim30d, Tsc22d3, Tspo, Ttc3, Ttyh3, Tuba1a, Tuba1b, Tubb5, Twist1, Ubd, Ube2l6, Ubqln2, Vegfb, Vegfc, Vim, Vkorc1, Wnt6, Zfp395, Zfp414, Zfp467, Zmynd8
